BRD-K37124285_-666_A375_6.0_h_10.0_um
Homo sapiens, Harmonizome dataset LINCS L1000 CMAP Signatures of Differentially Expressed Genes for Small Molecules

Set type: small molecule perturbation
Association: gene-small molecule associations by differential expression of gene following small molecule perturbation
Measurement: gene expression by L1000 assay

Increased expression (32):
- 1060P11.3
- AGAP1 (ArfGAP with GTPase domain, ankyrin repeat and PH domain 1)
- ASS1 (argininosuccinate synthase 1)
- BCL11A (BCL11 transcription factor A)
- BTG2 (BTG anti-proliferation factor 2)
- CFB (complement factor B)
- CHN1 (chimerin 1)
- EFEMP1 (EGF-like fibulin extracellular matrix protein 1)
- ELANE (elastase, neutrophil expressed)
- FEZ1 (fasciculation and elongation protein zeta 1)
- FRY (FRY microtubule binding protein)
- GAS6 (growth arrest specific 6)
- GATA3 (GATA binding protein 3)
- GNA15 (G protein subunit alpha 15)
- GSDMB (gasdermin B)
- IGFBP2 (insulin like growth factor binding protein 2)
- JCHAIN (joining chain of multimeric IgA and IgM)
- KRT19 (keratin 19)
- MPZL2 (myelin protein zero like 2)
- NVL (nuclear VCP like)
- OPN3 (opsin 3)
- PLCB1 (phospholipase C beta 1)
- RAPGEF5 (Rap guanine nucleotide exchange factor 5)
- RCAN2 (regulator of calcineurin 2)
- RGCC (regulator of cell cycle)
- S100A9 (S100 calcium binding protein A9)
- SERPINA1 (serpin family A member 1)
- SERPINF1 (serpin family F member 1)
- SPON1 (spondin 1)
- SPRED2 (sprouty related EVH1 domain containing 2)
- TCF4 (transcription factor 4)
- VTCN1 (V-set domain containing T cell activation inhibitor 1)

Decreased expression (27):
- ALDH1A3 (aldehyde dehydrogenase 1 family member A3)
- ANXA5 (annexin A5)
- CD24 (CD24 molecule)
- CD44 (CD44 molecule (IN blood group))
- CD59 (CD59 molecule (CD59 blood group))
- CEMIP2 (cell migration inducing hyaluronidase 2)
- CRCT1 (cysteine rich C-terminal 1)
- CXCL14 (C-X-C motif chemokine ligand 14)
- CYP1B1 (cytochrome P450 family 1 subfamily B member 1)
- FABP5 (fatty acid binding protein 5)
- FOLR1 (folate receptor alpha)
- FSTL1 (follistatin like 1)
- GOLM1 (golgi membrane protein 1)
- GPRC5A (G protein-coupled receptor class C group 5 member A)
- IGFBP4 (insulin like growth factor binding protein 4)
- JPT1 (Jupiter microtubule associated homolog 1)
- LRRFIP1 (LRR binding FLII interacting protein 1)
- MALL (mal, T cell differentiation protein like)
- MARCKSL1 (MARCKS like 1)
- MIA (MIA SH3 domain containing)
- POLD4 (DNA polymerase delta 4, accessory subunit)
- SNAPC1 (small nuclear RNA activating complex polypeptide 1)
- SORD (sorbitol dehydrogenase)
- SRPX (sushi repeat containing protein X-linked)
- STOM (stomatin)
- TSPAN3 (tetraspanin 3)
- TUBB2B (tubulin beta 2B class IIb)
